Organism: Homo sapiens
Source: Enrichr library LINCS L1000 Chem Pert
Set type: genes differentially expressed after treatment with a drug or compound
Resource: https://clue.io/

Up-regulated or higher (17):
NISCH IGHM AURKA COX7A2 SMYD3 PGRMC1 CTSS NR3C1 PPID CTSZ EID1 CTNNAL1 KNG1 ATP2B3 SNX6 COX7B INSL3

Down-regulated or lower (11):
ANXA11, B9D2, CTAGE11P, CTTN, DDX19A, DYRK1B, FOXG1, GULP1, OR10J1, OXA1L, ZNF586

Gene list: CPC014 VCAP 6H-ei-273-10.0
